Organism: Homo sapiens
Source: Harmonizome dataset Carcinogenome Chemical Perturbation Carcinogenicity Signatures
Set type: small molecule perturbation
Association: gene-small molecule perturbation associations by differential expression of gene following small molecule perturbation
Measurement: gene expression by L1000 assay

Increased expression (77):
- E2F2 (E2F transcription factor 2)
- CXCL2 (C-X-C motif chemokine ligand 2)
- KCNK1 (potassium two pore domain channel subfamily K member 1)
- CHMP6 (charged multivesicular body protein 6)
- NUDT9 (nudix hydrolase 9)
- MAMLD1 (mastermind like domain containing 1)
- EVL (Enah/Vasp-like)
- INTS3 (integrator complex subunit 3)
- PLOD3 (procollagen-lysine,2-oxoglutarate 5-dioxygenase 3)
- RPP38 (ribonuclease P/MRP subunit p38)
- ABCC5 (ATP binding cassette subfamily C member 5)
- CBR3 (carbonyl reductase 3)
- PNKP (polynucleotide kinase 3'-phosphatase)
- UBQLN2 (ubiquilin 2)
- BZW2 (basic leucine zipper and W2 domains 2)
- ADGRE5 (adhesion G protein-coupled receptor E5)
- LSR (lipolysis stimulated lipoprotein receptor)
- ST3GAL5 (ST3 beta-galactoside alpha-2,3-sialyltransferase 5)
- MOK (MOK protein kinase)
- NOSIP (nitric oxide synthase interacting protein)
- SFTPB (surfactant protein B)
- DIPK1A (divergent protein kinase domain 1A)
- ZNF589 (zinc finger protein 589)
- PIP4K2B (phosphatidylinositol-5-phosphate 4-kinase type 2 beta)
- PEX11A (peroxisomal biogenesis factor 11 alpha)
- CXCR4 (C-X-C motif chemokine receptor 4)
- MTERF3 (mitochondrial transcription termination factor 3)
- ABHD6 (abhydrolase domain containing 6, acylglycerol lipase)
- PPARG (peroxisome proliferator activated receptor gamma)
- PLSCR3 (phospholipid scramblase 3)
- SLC27A3 (solute carrier family 27 member 3)
- ZNF232 (zinc finger protein 232)
- MTA2 (metastasis associated 1 family member 2)
- TIAM1 (TIAM Rac1 associated GEF 1)
- FAM114A1 (family with sequence similarity 114 member A1)
- BTAF1 (B-TFIID TATA-box binding protein associated factor 1)
- TIMM22 (translocase of inner mitochondrial membrane 22)
- SNX17 (sorting nexin 17)
- PRKX (protein kinase cAMP-dependent X-linked catalytic subunit)
- NFATC4 (nuclear factor of activated T cells 4)
- EPHB2 (EPH receptor B2)
- JMJD4 (jumonji domain containing 4)
- DDX46 (DEAD-box helicase 46)
- MNMIP1 (manchette microtubule inner protein 1)
- CHEK2 (checkpoint kinase 2)
- TUBG1 (tubulin gamma 1)
- TMEM187 (transmembrane protein 187)
- PTOV1 (PTOV1 extended AT-hook containing adaptor protein)
- RFNG (RFNG O-fucosylpeptide 3-beta-N-acetylglucosaminyltransferase)
- ZBTB32 (zinc finger and BTB domain containing 32)
- EIF2B1 (eukaryotic translation initiation factor 2B subunit alpha)
- PSMB3 (proteasome 20S subunit beta 3)
- HSD17B2 (hydroxysteroid 17-beta dehydrogenase 2)
- NUP133 (nucleoporin 133)
- CNGA1 (cyclic nucleotide gated channel subunit alpha 1)
- MICALL1 (MICAL like 1)
- PORCN (porcupine O-acyltransferase)
- SATB1 (SATB homeobox 1)
- TRMT11 (tRNA methyltransferase 11)
- HEY2 (hes related family bHLH transcription factor with YRPW motif 2)
- KDM1A (lysine demethylase 1A)
- AGBL2 (AGBL carboxypeptidase 2)
- KRT76 (keratin 76)
- ERO1B (endoplasmic reticulum oxidoreductase 1 beta)
- SUZ12 (SUZ12 polycomb repressive complex 2 subunit)
- RPA3 (replication protein A3)
- SHC1 (SHC adaptor protein 1)
- BRD9 (bromodomain containing 9)
- SRC (SRC proto-oncogene, non-receptor tyrosine kinase)
- UGGT2 (UDP-glucose glycoprotein glucosyltransferase 2)
- TIMM17B (translocase of inner mitochondrial membrane 17B)
- GMPPA (GDP-mannose pyrophosphorylase A)
- ACSBG2 (acyl-CoA synthetase bubblegum family member 2)
- CDK19 (cyclin dependent kinase 19)
- PRM2 (protamine 2)
- ZBTB25 (zinc finger and BTB domain containing 25)
- MBNL3 (muscleblind like splicing regulator 3)

Decreased expression (60):
CNDP2, LDHD, HMGCS1, SLC7A5, TLR4, LSM5, CCNB2, RPS4Y1, CDKN1B, DNAJA3, KDM3A, GTPBP8, HSD17B11, CDC20, POLR2I, MRPS2, THAP11, SLC25A13, DNM1L, C2CD5, CHMP4B, HACD3, NCK1, ZNF146, TARBP1,
ZNF586, TSPAN4, YTHDF1, TRIB3, HIF1A, DERA, ANKRD40, DYNC1LI1, FIS1, PTPRK, CTSD, H2BC5, HDAC9, NOX4, DOCK2, MOAP1, CD320, CREBL2, SDHAF3, ZNF274, SPAG16, TFPT, DSG2, CRELD2, SYNGR3,
UNC13A, ILK, FGFR4, PILRB, ALDH7A1, COX6B1, NR1H2, ARHGAP8, S100A14, FOS

Gene list: CRCGN014_HEPG2_24H:G01
furfural 38.8 um perturbation at 24 h in HEPG2 (Carcinogenome)
